Set: GSE152441,GSE152442 7 V 3 FOLIC ACID HUMAN
Species: Homo sapiens
Database: Enrichr library RummaGEO DrugPerturbations 2025
Study: GSE152441, GSE152442
Set type: genes differentially expressed after treatment with a drug or compound
Resource: https://rummageo.com/

Up-regulated or higher (1500):
AACS, AAGAB, AAK1, AASDH, ABCA3, ABCA5, ABCA7, ABCB8, ABCC10, ABCD1, ABCD3, ABHD12, ABHD17B, ABHD3, ABHD4, ABI1, ABTB2, ACAD10, ACER3, ACMSD, ACO1, ACOX1, ACSL1, ACSL3, ACSS2,
ACTG1, ACTN4, ACVR1, ACYP2, ADAM11, ADAMTS14, ADAT1, ADCK5, ADD1, ADD3, ADI1, ADIPOR2, ADRB2, AFF1, AFF4, AGA, AGFG1, AGFG2, AGO1, AGO3, AHCTF1, AHCYL2, AKAP9, AKR7A2, AKT1,
ALAD, ALDH9A1, ALDOC, ALG13, AMACR, AMFR, AMIGO3, AMN1, ANAPC16, ANKIB1, ANKMY2, ANKRD11, ANKRD12, ANKRD37, ANKRD46, ANKZF1, ANLN, ANO6, AP1AR, AP1B1, AP1G2, AP2A2, AP3D1, AP3M2, AP3S2,
APAF1, APBB2, APLF, APLP2, APMAP, APOLD1, AQP3, ARFGAP3, ARHGAP18, ARHGAP26, ARHGEF11, ARHGEF2, ARHGEF7, ARID3B, ARID4B, ARIH1, ARIH2, ARL15, ARL3, ARL6IP1, ARL6IP6, ARL8A, ARMC8, ARMCX3, ARRDC4,
ARSD, ARSG, ASAP1, ASB1, ASCC1, ASF1B, ASMTL, ASNS, ATAD2, ATF3, ATF5, ATG2A, ATG2B, ATG4D, ATOSA, ATOSB, ATP10D, ATP11B, ATP13A2, ATP1B3, ATP2A1, ATP2A3, ATP6AP2, ATP6V0A1, ATP6V0A2,
ATP6V1A, ATP6V1B2, ATP6V1D, ATP8A1, ATXN7L3B, AZIN1, B2M, B3GNT2, BACC1, BACE1, BAHCC1, BAHD1, BAIAP2, BAIAP3, BAZ1A, BBS12, BBS2, BBS7, BCL11B, BCL2L1, BCL3, BCORL1, BECN1, BHLHE40, BIN2,
BIRC3, BLTP3B, BMP2K, BMS1, BNIP3, BNIP3L, BPHL, BRD1, BRD2, BRD8, BRMS1L, BSCL2, BSDC1, BSN, BTG1, BTG2, BTRC, C18orf32, C1orf198, C1orf216, C1orf226, C1orf50, C21orf58, C2CD2L, C2orf68,
C5, C6orf120, C6orf47, C6orf62, C6orf89, C9orf72, CA13, CABLES2, CACFD1, CALCOCO1, CALM1, CAP1, CAPN5, CAPRIN2, CARD19, CARD8, CARHSP1, CASP3, CASP9, CASTOR2, CAVIN1, CBFA2T2, CBX4, CBX5, CCDC183,
CCDC194, CCDC71L, CCDC78, CCDC82, CCDC92, CCND3, CCNDBP1, CCNE2, CCNI, CCNL1, CCNYL1, CCSAP, CD164, CD46, CD69, CD82, CDC42EP4, CDK19, CDK5R2, CDKN2D, CDON, CDPF1, CELF2, CELSR3, CEMIP2,
CENPN, CEP104, CEP250, CEP63, CEP85, CEP85L, CFAP161, CFAP70, CFLAR, CGGBP1, CHAC1, CHCHD7, CHD4, CHMP1B, CHMP5, CHMP7, CHORDC1, CHPF2, CHST11, CHST2, CHTOP, CIC, CIRBP, CISH, CITED2,
CKAP5, CKS2, CLCC1, CLEC16A, CLIP3, CLPTM1, CLSPN, CLSTN1, CLTCL1, CMIP, CMTR1, CNNM3, CNNM4, CNOT4, COL11A2, COLEC11, COPB2, COPZ1, COQ10B, CORO1B, CORO1C, CPAP, CPEB4, CPLANE1, CPNE1,
CREB1, CREB3L4, CRTAC1, CRTC1, CRY2, CRYBA2, CRYBG3, CRYGS, CSF2RB, CSGALNACT2, CSNK1D, CSRNP1, CSRNP2, CTC1, CTDSP2, CTNNA1, CTNNB1, CTR9, CTRC, CTSB, CTTN, CXCL10, CXCL2, CXCL3, CXXC5,
CYB561D1, CYB5D2, CYLD, CYP20A1, CYP2R1, CYRIA, CYTH1, CYTH2, CYTH3, DAAM1, DACT3, DAG1, DAPK1, DAPK3, DCAF10, DCAKD, DCPH1, DCTN3, DCUN1D2, DCUN1D3, DCXR, DDIT3, DDIT4, DDX5, DELE1,
DENND10, DENND4A, DENND4C, DENND5A, DENND6A, DESI2, DGAT1, DGCR2, DGKQ, DHRS12, DIAPH3, DISP3, DLC1, DLK2, DLST, DMPK, DMTF1, DMWD, DMXL2, DNAJB2, DNAJC1, DNAJC18, DNAJC5, DNM3, DOP1B,
DPP3, DPYD, DPYSL3, DRC10, DTNB, DUSP10, DUSP14, DUSP5, DUSP6, DYNC1LI2, DYNLL2, DYNLRB1, DYNLT1, ECE1, EFNB2, EFR3A, EFR3B, EGFL7, EGR1, EHD4, EIF1, EIF1B, EIF4A2, EIF4EBP2, EIF4G2,
EIF5, ELAPOR2, ELL2, ELMO2, ELOVL5, ELOVL7, EMC10, EMC9, EML4, ENC1, ENDOD1, ENTPD4, EPB41L2, EPB41L5, EPG5, EPHX1, EPS15, EPS15L1, ERCC6, ERCC6L2, ERI1, ERN1, ESYT1, ETS1, ETV3,
ETV6, EVI5, EVI5L, EWSR1, EXOC2, EZR, F11R, FADS2, FAM117A, FAM120AOS, FAM149A, FAM149B1, FAM161B, FAM168A, FAM168B, FAM177A1, FAM219A, FAM219B, FAM220A, FAM222A, FAM241A, FAM50A, FAM53C, FAM76A, FANCE,
FARP2, FBH1, FBXL20, FBXO21, FBXO3, FBXO31, FBXO42, FBXO9, FER, FEV, FGD6, FGF23, FGFR1, FGFR1OP2, FGFR3, FICD, FIG4, FLNA, FLOT1, FLT1, FMNL3, FN3KRP, FNBP4, FOCAD, FOXO1,
FOXO6, FOXP4, FRRS1L, FRYL, FTH1, FTL, FUT8, FXR2, FYN, FYRD1, FYTTD1, FZD4, GADD45A, GAK, GALE, GALNS, GALNT10, GALNT6, GANAB, GAPDH, GAREM1, GARRE1, GATA2, GBA2, GBP2,
GBP5, GCH1, GCLC, GDAP2, GDF11, GDI1, GDPD5, GET1, GFI1, GFPT1, GGNBP2, GID8, GIT1, GLCE, GLG1, GLS2, GLUL, GLYAT, GLYR1, GMCL1, GNAO1, GNAS, GNS, GOLGA1, GOLGA2,
GOLGA8H, GOLGB1, GOLM2, GPAA1, GPATCH11, GPHRB, GPR35, GPRIN1, GPS2, GPX4, GRB10, GRIPAP1, GRN, GSDMB, GSE1, GSK3B, GSKIP, GTF2A1, GTF3C1, GTPBP1, GUCY1B1, GVQW3, GZF1, H1-10, H1-2,
H2AC11, H2AC19, H2AC6, H2AX, H2AZ2, H2BC11, H2BC12, H2BC18, H2BC21, H2BC4, H2BC5, H3-3B, H3-7, H3C13, H3C7, H4C15, HACE1, HADHA, HADHB, HAPSTR1, HAUS3, HBEGF, HCFC2, HCLS1, HDAC3,
HDAC6, HECA, HECTD4, HEG1, HELQ, HELZ2, HEMK2, HERC1, HEXD, HEXIM1, HFE, HHEX, HIF1A, HIF1AN, HLA-A, HLA-B, HLA-E, HLCS, HMGB2, HMGN2, HNF1A, HNRNPH1, HNRNPUL2, HOMER2, HOXA1,
HOXA3, HOXA9, HOXB3, HOXB9, HPCAL1, HSD17B12, HSDL1, HSDL2, HSPA13, HYCC1, HYCC2, ID1, ID2, IDH3A, IDI1, IDS, IER2, IER3, IFFO2, IFI30, IFI6, IFNAR2, IFT52, IFT57, IFT80,
IFT88, IKBKB, IL10RA, IL11RA, IL3RA, IL6ST, ILRUN, IMPA1, ING1, ING3, INMT, INPP4A, INPP5F, INPP5K, INSIG1, INSIG2, INSL3, INTS7, IQCN, IQGAP1, IRF1, IRF2BP2, IRF7, IRF9, IRS2,
ITGB1, ITGB3, ITM2B, ITPR1, ITPR2, IZUMO4, JAK1, JAK3, JMJD7-PLA2G4B, JPT1, JUND, KAT2B, KATNIP, KBTBD13, KCNK5, KCTD13, KCTD21, KCTD7, KDM1B, KDM3A, KDM4A, KDM4B, KDM6A, KHDRBS3, KHNYN,
KIAA0319L, KIAA0513, KIAA1191, KIDINS220, KIF13A, KIF13B, KIF3A, KIF4A, KIF5B, KIFAP3, KIFBP, KLC1, KLF5, KLHL2, KLHL24, KLHL25, KLHL27, KLHL28, KLHL5, KLHL7, KLHL8, KPNA2, KSR1, KTN1, KYAT3,
LAMC1, LAPTM4B, LAPTM5, LASP1, LCMT2, LCOR, LDHA, LDLR, LEPROT, LIAT1, LIFR, LIMK2, LMBR1, LMBR1L, LMNA, LMTK2, LNX2, LOC102724428, LOC107987479, LOC112694756, LONP1, LPCAT3, LPIN1, LRCH1, LRCH3,
LRP12, LRRC28, LRRFIP2, LSM14B, LTA, LTN1, LUZP1, LYRM9, LYSET, LZTS3, MADD, MAFA, MAGED2, MAGT1, MAN2A1, MAN2B2, MAP1LC3B, MAP2K1, MAP2K4, MAP3K3, MAP3K5, MAP3K9, MAP4K3, MAPK1, MAPK8,
MAPK9, MAPKAPK2, MAPKBP1, MAPRE2, MAPRE3, MAPT, MARCHF2, MARCHF6, MARCKSL1, MARF1, MARK2, MARK3, MAST2, MAST3, MASTL, MAX, MBD6, MBOAT2, MCL1, MCM3AP, MCRIP1, MCU, MDGA1, MECP2, MED12L,
MED14, MED17, MED26, MEF2A, MEGF9, MEIS1, METAP1, METRNL, METTL25B, MFHAS1, MFSD11, MIA3, MID1IP1, MINK1, MINPP1, MKNK1, MKNK2, MKRN2, MLXIP, MMP24, MMP24OS, MOB1B, MOCS2, MON2, MORC3,
MOSPD1, MPC1, MPHOSPH9, MPP7, MPRIP, MPV17L2, MRNIP, MSS51, MTCL1, MTFR1L, MTHFD2, MTHFR, MTMR12, MTMR3, MUSK, MXD1, MXD4, MXRA7, MYBL1, MYH9, MYL3, MYL6, MYLIP, MYO1D, MYO1E,
MYO5A, MYO9A, MYPN, MYT1, N4BP2L1, NABP1, NATD1, NBPF10, NBPF11, NBPF14, NBPF19, NBPF20, NBR1, NCAPD3, NCAPH, NCOA1, NCOA3, NDEL1, NDRG1, NDST2, NECAP1, NECTIN3, NEK1, NEK9, NEMP2,
NFATC3, NFIL3, NFKB2, NFKBIA, NFKBIZ, NFYA, NGFR, NHERF1, NKAIN2, NKD1, NKIRAS2, NKPD1, NLGN1, NLK, NLRP3, NLRP4, NMT2, NOCT, NOMO1, NOS1AP, NPC1, NPHP4, NPIPB5, NPLOC4, NPPC,
NPTN, NRBP1, NRGN, NRIP2, NTRK1, NTRK3, NUTM2A, NUTM2D, NUTM2E, NXF1, NXN, OAT, OAZ1, OAZ2, OCEL1, ODF2, OGA, OGDH, OPTN, OR52K1, ORC4, ORMDL2, OS9, OSBPL11, OSBPL2,
OSBPL3, OSBPL6, OSTF1, OSTM1, OTUD3, OTUD5, OTUD7A, OTUD7B, OTULIN, P4HA1, PABIR1, PABPC1, PACSIN2, PAFAH1B1, PAG1, PAIP2, PANK3, PANX1, PAPSS1, PBLD, PCBP2, PCBP4, PCMT1, PCNT, PCNX3,
PCTP, PCYOX1, PDE6D, PDLIM5, PDPK1, PDZD11, PDZD8, PEA15, PELI1, PEPD, PGAP6, PGM1, PGPEP1, PHF1, PHF20L1, PHLDA1, PHLPP2, PHPT1, PHTF2, PI4KA, PIAS3, PICALM, PIGH, PIGX, PIK3C2A,
PIK3C2B, PIM2, PINK1, PIP4K2A, PIP4P2, PIP5K1C, PIP5KL1, PITPNA, PITRM1, PKD1, PKM, PLA2G4C, PLAG1, PLAGL1, PLCD3, PLCXD1, PLD3, PLEKHB2, PLEKHG2, PLEKHM1, PLEKHO2, PLGRKT, PLIN4, PLIN5, PLS1,
PNMA1, PNPLA2, PNPLA8, PNRC1, POC5, POLG2, POLGARF, POLN, POLR2A, POU5F1, PPFIA1, PPFIBP1, PPM1A, PPM1B, PPM1L, PPP1R10, PPP1R13B, PPP1R15A, PPP1R3B, PPP1R9B, PPP2R2A, PPP3CA, PPP3CB, PPP6R3, PREX1,
PRKAA1, PRKAR2B, PRKCA, PRKCB, PRKCD, PRKD2, PROC, PRRC2A, PRRC2B, PSAT1, PSIP1, PSMD2, PTEN, PTGER3, PTGES2, PTGS2, PTPN1, PTPN12, PTPN23, PTPRA, PTPRE, PTX3, PXDNL, PYGB, PYGM,
QSOX1, RAB11FIP1, RAB11FIP3, RAB2B, RAB33B, RAB37, RAB3B, RAB3IP, RAB4A, RAB5B, RAB6A, RABGAP1, RABGAP1L, RABIF, RAD54B, RALB, RALGAPA1, RALGAPA2, RALGPS1, RALY, RANBP9, RAP2A, RAP2B, RAPGEF2, RASSF4,
RASSF8, RBM18, RBM23, RBM4B, RBM5, RBPMS, RC3H2, RCBTB2, RCOR1, RCOR2, RCOR3, RDH5, RECK, REEP5, RELB, RELCH, RETREG3, RETSAT, RFLNB, RGS16, RGS2, RHBDL1, RHOBTB3, RIC1, RIOK3,
RIPK1, RMC1, RMDN3, RNASEH2A, RND1, RNF10, RNF103, RNF121, RNF122, RNF123, RNF14, RNF141, RNF168, RNF19B, RNF216, RNF24, RNF40, RNF6, RNGTT, RPAP2, RPL17-C18orf32, RPL28, RPS6KA2, RPS6KA5, RRAGA,
RRAGC, RRAS2, RRBP1, RRM2, RSPH3, RSRP1, RTL10, RTN3, RTN4, RUNX1, RWDD2B, RYBP, RYK, SAMD14, SAMHD1, SARAF, SARS1, SBF1, SBK1, SC5D, SCAMP2, SCD, SCN9A, SCPEP1, SDCBP,
SDE2, SEC14L2, SEC16A, SEC23B, SECISBP2, SECISBP2L, SELENOT, SEMA6C, SEMA7A, SERAC1, SERINC1, SERPINE2, SERPINI1, SERTAD2, SESN2, SESN3, SETD2, SETX, SFPQ, SFTPA2, SFXN5, SGPP1, SGSM3, SGTB, SH2B3,
SH3BP5, SH3GL3, SH3GLB2, SH3PXD2B, SIGLEC12, SIK2, SIN3B, SIRAL1, SIRT1, SIRT2, SIRT4, SKA1, SKI, SKP1, SLC12A2, SLC12A4, SLC1A4, SLC1A5, SLC20A1, SLC20A2, SLC24A3, SLC25A21, SLC25A23, SLC25A25, SLC25A30,
SLC25A44, SLC26A2, SLC26A4, SLC2A1, SLC2A11, SLC2A13, SLC2A3, SLC35F5, SLC38A1, SLC38A2, SLC39A9, SLC44A1, SLC44A2, SLC45A3, SLC45A4, SLC4A8, SLC67A1, SLC67A2, SLC6A8, SLC9A1, SLC9D1, SLFN5, SLX4, SMAD3, SMAD4,
SMIM14, SMOX, SMPD1, SMTN, SNTB2, SNX1, SNX15, SNX19, SNX25, SNX5, SOCS1, SOCS3, SOCS4, SOD2, SORBS1, SOS2, SP8, SPAG9, SPATS2, SPECC1L, SPG7, SPICE1, SPIRE1, SPPL2A, SPSB1,
SPTAN1, SPTSSA, SQSTM1, SRD5A1, SREBF2, SRF, SRGAP2, SRGAP2B, SRGAP2C, SRPK2, SRR, SRRM2, SRSF5, SRSF6, SS18, ST6GAL1, STAM, STAM2, STAMBP, STARD5, STAT1, STAT2, STAT3, STAT4, STAU1,
STAU2, STIM2, STIMATE, STING1, STK10, STK17B, STK24, STK35, STK40, STON2, STOX1, STRADA, STRADB, STRIP1, STRIP2, STRN3, STS, STX12, STX17, STX1A, STX5, STX7, STXBP1, SUFU, SUN1,
SUN2, SUPT6H, SURF1, SUSD1, SYAP1, SYCE3, SYN1, SYNE2, SYNGAP1, SYTL4, SZRD1, TACC1, TAF12, TAF4, TAFA2, TAL1, TANK, TAOK2, TAPT1, TARS3, TAX1BP1, TAX1BP3, TBC1D10A, TBC1D16, TBC1D20,
TBC1D24, TBC1D8, TBCB, TBCK, TBX19, TCAF1, TCAIM, TENT4A, TENT4B, TENT5C, TES, TESK2, TESPA1, TEX14, TEX2, TFE3, TGFB1, TGFBR1, THAP6, THAP8, THAP9, THOC2, TIGD6, TINF2, TIPARP,
TJAP1, TK1, TLN2, TLNRD1, TM7SF2, TMBIM6, TMED4, TMEM127, TMEM163, TMEM175, TMEM18, TMEM181, TMEM184B, TMEM212, TMEM245, TMEM265, TMEM38B, TMEM41B, TMEM50A, TMEM63B, TMEM64, TMEM86A, TMOD1, TMSB10, TMSB4X,
TNF, TNFAIP3, TNFRSF10D, TNFRSF12A, TNIK, TNIP1, TNKS, TNKS2, TNRC6C, TOB1, TOLLIP, TOM1L2, TOPORS, TOR1B, TP53I3, TP53INP1, TP53INP2, TPCN1, TPI1, TPM4, TPT1, TRA2A, TRA2B, TRADD, TRAF4,
TRAFD1, TRAK2, TRAPPC10, TRAPPC14, TRAPPC6B, TRIM23, TRIM33, TRIM36, TRIM37, TRIM62, TRIM66, TRIM8, TRIP4, TRPT1, TSC1, TSC2, TSC22D2, TSG101, TSNAX, TSPAN13, TSPAN18, TSPAN31, TSPAN9, TSPOAP1, TSPYL1,
TSSK3, TTC13, TTC19, TTC3, TTC7B, TTPAL, TUBB3, TUBB4B, TUBG2, TUBGCP5, TULP3, TUT4, TWF1, TXLNA, TXNDC16, TXNIP, UBA6, UBE2A, UBE2D4, UBE2H, UBE2S, UBE2Z, UBE3C, UBE4A, UBFD1,
UBL4A, UBLCP1, UBQLN2, UBR3, UBR4, UEVLD, UGCG, ULBP2, ULK1, UNC119, UNC5B, USB1, USP11, USP15, USP20, USP25, USP32, USP38, USP45, USP47, USP53, USP9X, UXS1, VAMP1, VAMP2,
VASH1, VAT1, VCL, VCP, VEGFA, VMP1, VPS16, VPS26B, VPS26C, VPS37A, VPS39, VPS53, VPS8, VRK3, WAC, WARS1, WASHC4, WBP2, WDR26, WDR44, WDR45B, WDR47, WDR91, WIPI1, WSB1,
WT1, WWC3, WWP1, XPC, XPR1, YEATS2, YKT6, YPEL1, YWHAE, ZBTB11, ZBTB43, ZC3H10, ZC3H12A, ZC3H13, ZC3H14, ZC3H6, ZCCHC14, ZCCHC24, ZDHHC13, ZDHHC18, ZER1, ZFAND3, ZFAND5, ZFAND6, ZFP36,
ZFYVE16, ZKSCAN1, ZKSCAN2, ZMIZ1, ZNF124, ZNF160, ZNF18, ZNF25, ZNF28, ZNF280C, ZNF300, ZNF333, ZNF496, ZNF687, ZNF697, ZNF75A, ZNF761, ZNF791, ZNG1A, ZRANB1, ZSWIM6, ZSWIM8, ZXDC, ZYG11B, ZZEF1

Down-regulated or lower (1146):
FCGRT, SLC1A3, PRX, MRPL45, LRFN4, PRORP, RASSF2, NTPCR, TTC27, GPR132, TRIM14, TMED3, PLXNB1, COL27A1, RABEPK, ZNF747, COL14A1, PPP4R1, CHD3, POLE2, NDUFS2, PCDH9, TNFRSF8, UBXN11, CA2,
PRMT6, EXOSC2, TSEN2, CLN3, TMEM218, TSNARE1, CASKIN2, ZNF710, PIK3R5, DYRK4, LMTK3, BPIFB4, BIK, FARSA, RASSF1, GIMAP7, STC2, FAM13A, TMEM71, CDK2AP1, ZNF366, CRMP1, TRIM22, SNX20, HOXA7,
SMIM24, ITPKB, USP25, MYC, PITPNM2, EVL, MYCL, SERPINH1, SLC38A5, FSD1, MAPKAPK3, SLC19A1, GGT5, CD244, PRSS23, TCEANC2, FBXO4, P2RY6, DUS2, MDGA2, TNS3, ENPP2, DLX1, GAR1, GRWD1,
GCNT2, SLCO1B1, NCR3, GPSM3, ACOT11, UNC93B1, THTPA, CACNA2D4, NLRP3, PADI2, BFSP1, MRPL15, LRRC43, ELOVL6, TXNDC5, ARL11, ARRB1, DAXX, NCAPG, RPP25, CACNA1D, TYRO3, SPI1, CREB3L4, ZNF605,
ROBO4, CWC27, IL17RE, CLEC10A, NLRP12, TNFAIP2, SIGLEC10, PHF19, TRPM2, MMACHC, FANCD2, PRR33, DEF6, GJA1, ATP9A, BTK, HCK, B3GNT3, MYB, PDE9A, SRPRB, NFAM1, VAMP8, ROBO3, H3C13,
ZSCAN16, ERCC5, CFP, SH3TC2, TLR1, NANOS3, NCOA3, OTX1, FGFBP3, STK32B, B4GALNT4, TMEM150B, EHD2, MRAP2, ICOSLG, RIPOR2, OAF, ARHGEF6, KCNC4, FAH, EVI2B, SLC18B1, GLT8D1, CHRNB1, BTN3A2,
AKR1A1, DCPS, AJUBA, FOXL1, CYGB, SLAMF6, PRKAG2, TGIF2, CD300C, LRRC27, IGLL1, FAM216A, JCAD, ANGPT2, CARD6, PEF1, FPR2, ADSS2, ZNF185, PLB1, DRAM1, MBOAT1, S1PR2, DHX57, SUPV3L1,
LYZ, DPH1, AFG1L, SELL, PPFIBP2, SORD, BSPRY, PHF5A, PGA3, STYK1, SELPLG, FCHSD2, KCTD11, ADA, TJP2, ASPHD2, MYO7B, PRMT3, PLEKHG4, LGALS9C, CD79A, KIF25, OLFM1, VAV2, GNG4,
KCNAB2, OLFM4, KCNN4, DRC9, LRATD2, CDCA7, STAMBPL1, NR1D1, METAP1D, VAV1, ITGB8, VSIG10, PPAN-P2RY11, CDH5, SORCS2, CHST10, TBKBP1, HTR1F, FAM167A, VNN2, CD44, LAIR1, LTBP1, PCDHGB1, NDST3,
ATP13A4, HBD, ATP10A, C19orf38, MGLL, DYNLT5, TERT, PIGB, ALKBH8, GOLGA8Q, ALKBH4, SSBP3, CD6, PA2G4, BMP1, NIPAL2, FKBP4, MT1E, JADE2, EIF2D, NTNG2, UMPS, F2RL1, TSPAN32, TM4SF18,
DCLRE1A, KCNH8, AIF1, CCR1, SNRNP40, PREX2, DDC, FYB1, SIGLEC5, IPO4, ITPRIPL1, ANPEP, CCDC106, ADGRG5, LRTM2, CPT1A, CES5A, AVPR1B, TGIF1, PIWIL3, SENP3, FCSK, ARHGAP25, IL27RA, HECA,
WNT10B, GAS7, MRC1, VPS35L, PAK1IP1, RPS6KA4, APBA2, SMIM11, ZNF114, TENT5A, TLR3, STK36, PTDSS1, INPPL1, PRMT5, MARVELD1, GZMA, SCAMP5, LILRB2, APEX1, CD84, TNN, FGF11, BDH1, TRPV2,
VPS52, PRKAR1B, PYCR1, HLA-DRA, NFIB, LAS1L, LARS2, TGFBRAP1, P3H4, BDH2, EMG1, LINGO3, TREML2, C19orf44, RIN3, BTN1A1, CCDC9B, IQSEC2, LPCAT1, ERAP2, BEST3, SMARCAL1, FCER1G, DGKG, DAPK2,
NDUFAF6, KIRREL2, HLF, MPZL3, LARS1, CD74, LRRC8D, NME8, RTN4R, QTRT2, ARHGEF40, FUNDC1, RTN4IP1, CAPN11, SLA2, MICALL1, MTSS2, RPUSD3, MYLK, AIMP1, LSM11, PLP2, FAR2, GPR85, DENND2D,
CYP26B1, SLC29A1, LPIN3, ZBTB8A, ARHGEF5, ADGRE2, ECM1, PTGIR, ARHGAP23, NOB1, AMPD3, LMO2, TRMT5, PLD6, MAGOHB, PPFIA3, KCTD12, RCC1L, SLC43A1, MRM1, PLXNA2, TEAD2, TXNRD2, CD1E, RYR2,
ST8SIA6, ADCY7, PAFAH1B3, DCTPP1, IRAG1, TMEM177, SSRP1, ANXA1, POU2F2, CYP51A1, DHX35, COL9A2, FUCA2, SCN2A, LIF, BIRC7, RASGRP3, TMEM106A, ICOS, ARHGAP9, BTN3A3, SLAMF8, TASL, TMEM273, ITGAM,
PCCA, TCN1, NME1, NACC2, LPAR5, TMEM109, PFAS, PALD1, PKMYT1, HTRA3, TSPEAR, SASH3, PLCH1, LOXL3, SEPHS1, UBE2E1, RAB29, MYADM, COG7, LPXN, CAB39L, IRAK1, L3MBTL2, OR2W3, CD300LB,
NEDD9, UBASH3A, CLEC12A, MRTO4, CLCN4, ADGRL1, EIF4EBP3, CD37, MYD88, TM4SF1, UROD, JADE1, GPANK1, GPR141, SRC, ABI3, CXCL8, ZNF768, MPPED1, MYO18A, MPO, TMC8, MUC1, B3GNT8, ALDH1B1,
LRRC4, DNAAF5, SLC7A8, CTSV, PYGO1, SLC39A10, XPNPEP2, CACNB3, DPH2, TFAP4, SH2D2A, PTK2B, QTRT1, P4HTM, ACSS1, NKG7, DGKA, IKZF3, SPACA3, PTPRM, ADGRG1, CEACAM21, ANGPT1, PSKH2, FRMD1,
CACNA2D3, COA7, CARM1, GIMAP6, CD109, APOBR, GRAP, EMP1, SNUPN, TSKU, PHACTR1, CCDC125, NLRC3, ENTREP3, PPT1, NOG, MFSD1, HPGD, SCO1, LTBR, DFFB, ALPG, SIGLEC6, CTSH, CD24,
SLC25A43, MRPS5, TSR1, ANK1, NES, PLVAP, KNOP1, TAGAP, C2CD2, PTAFR, SHISAL1, INTU, NSMCE1, SLC18A1, AOAH, GPR17, CYSLTR1, IQCB1, STAT6, ICA1L, ADORA2A, TNS1, SEMA6B, KCNE3, NXPE3,
KANK4, CACNA1C, OXA1L, COX10, COL9A3, ARHGDIB, DKC1, HPDL, PLEKHA4, ETV4, SERPING1, GSTM1, CD38, ZFP64, E2F2, TUBA4A, TNFSF14, COL5A1, CTSG, NDRG2, ZDHHC6, CNDP2, ACP3, KAT2A, COL2A1,
NLE1, HID1, MFNG, PRSS2, BCL2A1, PTGIS, CXCR2, TRIB1, ZG16B, GPR162, TOR3A, PARP15, HDAC9, MED24, CD33, ALG3, CAMKMT, CXXC1, GPA33, METTL21A, CST7, TXNDC15, RGS14, WDFY4, NREP,
HLA-DRB1, SPATA31C2, SLC2A5, PDGFC, CARMIL2, NSMAF, PHF14, TMEM62, PARP16, RNF214, UBE2C, DNMT3A, PCDH12, IFRD2, PRAM1, CTSS, C8orf33, SLC6A12, NPRL3, MTHFD1, TNFRSF1B, GGT1, SORBS3, GPATCH4, DUSP2,
RILPL2, SLC5A6, ALG8, SHROOM4, TMEM94, SLC27A3, SNCG, ADORA2B, SEPTIN8, BATF, RPS6KL1, P2RX5, GREB1, C1S, FCMR, P3H3, PEMT, RAB3C, CHCHD4, ITGAX, TWNK, FAM78A, CALCRL, UTP25, RAB3IL1,
FOXA2, AIFM1, MRPS7, RIPK3, GMPR2, ADAMTSL2, AKAP6, ACE, THYN1, NOL12, ARHGEF16, EVI2A, PEX5, VPS33A, MTA3, LRRC3, PECAM1, THBS1, TMX2, KCNK17, MRPL37, PLXDC2, C11orf21, IFTAP, SFXN4,
CCL1, LGALS12, IFITM1, CD79B, PKN3, PCDH8, UBASH3B, PLCL2, DGLUCY, TSPAN4, COL23A1, GP6, TIMM21, PTPN22, SH3BP4, DBNDD2, FMNL1, GOLGA8N, TNFSF8, AGPAT3, NCF2, ZBTB47, MEGF6, SMPDL3B, FES,
CYB561, PLEKHA6, YARS2, MAP4K1, FAM171A1, CASP1, TMEM268, CERCAM, AKAP12, VPREB1, SLC35G1, FLT4, SVOPL, PLD4, GDNF, TMEM233, RPIA, LIMS2, CNN2, DPAGT1, APOBEC3C, GATB, IGFBP7, DBN1, USP43,
WNT8A, RAPGEF3, IL21R, ITGA4, PRKCH, MSANTD3, BIN1, ARMH1, PSTPIP1, RAET1E, GIMAP1, TRAF3IP2, ZNF618, TMEM156, MRPL11, PSMB8, NCS1, PTPN7, RCSD1, MEX3A, C16orf54, LOX, CD58, DUOX1, S1PR4,
VARS1, PSPC1, PORCN, ATP5MC1, CCR9, NAGPA, APOC2, SEPTIN5, QPRT, NIP7, CD300LF, CORIN, UFSP2, CAVIN2, SMAD6, BACE2, GNA14, ZNF219, EXD2, PDE4B, GASK1B, RAB27A, RPS10-NUDT3, GIMAP2, MYCN,
FASTKD2, MRPS15, AGPAT4, CDIN1, PRSS57, STARD13, NLRX1, EPOP, RASGRP2, NYNRIN, KRT1, OSGIN1, PRSS36, L3MBTL3, ASTN2, CPA6, GAPT, APBB1IP, GIPC3, ACY1, SLC38A7, WIPF1, AMPD2, GTF3C6, CHST13,
LDB2, IL9R, ZBTB2, HVCN1, GOT2, TRIM10, MRPL3, BAIAP2L1, NME6, MRPL9, ITGAL, CSF1, ABHD17C, GAD1, RFNG, EPHB2, CSF1R, MAPK3, SLC12A7, MRPS18B, CAPN2, EI24, CCT3, IL15RA, SH3TC1,
PSMA6, DIO2, DNAAF3, TOMM6, DYTN, ACSL5, PNPO, KCNJ16, EPB41L3, KCNJ15, RIOX2, TRANK1, WDR12, GJA5, ARHGAP22, SLCO4A1, ZNF689, HPSE2, EPHB4, CUTC, MPPED2, HSPA5, EIF4B, S100P, CD96,
GALM, PIGC, ACSM3, FFAR2, ANXA6, SIGMAR1, ATIC, BATF3, HDHD5, CRADD, LRFN1, ZNF202, SLC52A3, ALKBH3, ZAP70, EPHA1, RXRA, PTPRA, EBNA1BP2, TYW3, TRAF3IP3, TSLIG3A, DCP1B, GPN1, DENND1C,
B3GNT5, SRRM5, DNAJC17, TFF3, CPNE5, LGALS9, NABP2, FAM124B, SNTA1, TSPAN7, EGF, RHEX, HSBP1, UAP1L1, RASGRP4, SPRYD4, ATP8B4, RAP1GAP2, IL18RAP, NEK6, SELENOP, HOXC8, SPTA1, PTPN6, ZNF165,
NLRP2, ERG, ANKRD13B, S100Z, NEK11, KCNJ2, RASL10B, KANK1, CCDC86, RAB11FIP4, ALKBH2, KARS1, HAPLN3, CALR, ASB9, GPRC5C, KCTD15, HPGDS, COL24A1, HEBP2, NDST1, SYNGAP1, RCC1, ICA1, P2RY2,
GOLGA8R, KCNQ5, ORAI2, TOMM40L, FCER1A, ADGRG3, UBXN8, DEPTOR, AHRR, MARCHF4, TESMIN, FJX1, ITGA2B, MACC1, TCF24, CD22, SLC35C1, SF3A3, C4orf50, ZFP36L2, EFNA1, MGST2, CYTIP, DOCK10, MATK,
MTMR2, CASKIN1, RINL, ARID5B, UFC1, FRMD4A, IL2RG, NAT10, SEC14L6, ENTREP2, CIITA, SLC22A11, PDE4A, SH3PXD2A, PIGU, RPUSD4, TFEC, ASPNAT, CLNK, HOMER2, MYO5C, DNPH1, SLC35F2, MEAK7, GALNT18,
PEX26, NTSR1, HDAC7, HPS4, PLAC8, CD34, B4GALT2, IQSEC3, CLSTN3, IL6R, CCND2, NRXN2, QTGAL, CHD6, PTPRC, NEK3, SLC16A9, CLEC9A, CALN1, ZNF32, ZNF467, LSP1, EPHB6, ASB2, MAP7,
RAD51D, RUNX3, RASSF3, RAVER2, IL7R, LCK, SAMD10, MLKL, CIAPIN1, ECH1, DCTD, GTF3A, GOLGA8M, PLCB4, FMOD, FREM1, C3AR1, SIRPA, KAZALD1, USP44, ICAM3, AFDN, EMILIN1, NCR1, DTX4,
PPIL1, FOSL1, TACR1, MAIP1, MRRF, CERS4, GLRX, MMRN2, METTL16, DOK2, TMEM254, CSPG5, APOL4, GPR174, TFR2, TOE1, KCNQ1, AKR1C3, TIMCC, SEPSECS, TRIM16, TRIP6, S100A4, LSAMP, SLFN14,
CIPC, DIPK1C, EBI3, VWF, BCCIP, MLC1, GNPDA1, TMEM229B, FAM53B, B4GAT1, FMO1, ZMYND8, WDR4, KLF17, CES3, TOX, ID3, CUTA, ANGPTL6, SLITRK6, TMEM144, GNGT2, GPAT3, RHBDF2, EGR3,
APOBEC3B, SLC17A9, B4GALNT3, ACAA2, COMT, TRUB2, MZB1, MRPS27, LY6G5C, SLC16A13, PLXND1, HOOK3, UNC13D, SPNS3, TANGO6, NOP16, DSCC1, COMMD9, CD93, JAG1, MOK, HSPA1A, CD300A, MLLT6, CABLES1,
MDFIC, ZNF343, PLEKHG1, RPL7L1, HEPH, RNASEH2B, CD53, IFITM2, LENG9, HLA-DMA, MYO15B, MMP15, TMEM168, TBL1XR1, HSPA9, MTHFD1L, PLXNC1, C3orf80, SLITRK5, NINJ2, BLCAP, RGS18, AFAP1L2, P2RY8, PLCD1,
SLC43A3, RAB7B, LIN28B, SH2D3A, METTL13, TTC9, ENG, IRAG2, RBM19, FERMT3, EEF1AKMT3, HSPE1, PIK3R6, SIGLEC15, ZBTB46, CDH26, MYO3B, KLRG1, SMYD5, CPA4, CBLN2, SP7, TNFSF13, CSPG4, SCARB1,
STEAP3, MANEAL, CMPK2, SIGLEC14, PRSS21, IGSF10, GMFG, DNAJC5, ACVRL1, PRAG1, LTF, TNNT1, ASB13, MDFI, CLEC12B, RNF145, LYSMD1, TTBK1, IRF5, PDE6G, BIVM
